# CRCGN008_HEPG2_24H:K06

Organism: Homo sapiens
Source: Harmonizome dataset Carcinogenome Chemical Perturbation Carcinogenicity Signatures
Set type: small molecule perturbation
Association: gene-small molecule perturbation associations by differential expression of gene following small molecule perturbation
Measurement: gene expression by L1000 assay

n,n-dimethyl-4-aminoazobenzene 1.25 um perturbation at 24 h in HEPG2 (Carcinogenome)

Increased expression (51):
HERC6, SQOR, GNAI1, ALDOC, CARMIL1, SNAP25, BACE2, JADE2, PPARG, LYN, MYLK, LCN2, FCHO1, CBR3, HDGFL3, CEBPZ, CD40, PRR15L, MAPKAPK2, MAPKAPK5, ABHD6, TBP, CCNA1, CEP57, IKBKE,
OAS2, IFIT1, OAS1, IFI44L, LGALS3BP, IFIT3, OAS3, DDX60, CSF2, MYBL2, CHN1, IFI44, STAT3, TFF1, MX1, APBB2, MX2, GSTZ1, PACSIN3, RSAD2, DNAJC15, CCL4, SNRPC, RPS27L, HERC5,
PHF11

Decreased expression (35):
IARS2 HERPUD1 CDC20 TUBB6 HMG20B ST6GALNAC2 RGS2 NGRN PKIG CLIC4 SPAG4 OXA1L TOR1A CHIC2 ERBB2 NLRP4 INPPL1 MCOLN1 CCNB1 DNAI4 SNX11 PRPF4 CAPN1 HSPA8 EDN1
SLC35B1 TMSB4X DDIT4 HS3ST3A1 SZT2 DHX40 MLLT11 POMT1 RBM15B DNM1
